Gene list: CPC001 PC3 24H-pnu 96415e-10.0
Species: Homo sapiens
Database: Enrichr library LINCS L1000 Chem Pert
Set type: genes differentially expressed after treatment with a drug or compound
Resource: https://clue.io/

Up-regulated or higher (4):
ART3, FAM13B, MAPKBP1, MFNG

Down-regulated or lower (6):
ACOX1, AMZ2, COX7C, DTNB, GADD45B, GRN
